Dpn Treatments Parathyroid Adenoma GSE37211 1
Homo sapiens, Enrichr library RNAseq Automatic GEO Signatures Human

Study: GSE37211
Set type: genes differentially expressed between conditions of a GEO RNA-seq study

Up-regulated or higher (250):
ZNF682, NHLRC3, RAB28, PMF1-BGLAP, TBC1D7, NPHP3-ACAD11, NR2C1, SLC37A2, ITGB3BP, APBA1, NDUFA7, ASAP2, FOXO1, ZCCHC2, VRK1, ZNF404, SLC2A3P1, EFCAB6, SLC66A2, ZIK1, HEATR3, CD163L1, AC006538.4, DNAH5, KANK3,
IGFLR1, AC006449.2, SLC30A1, SLC2A8, HES4, ZSCAN22, ATXN1, MCL1, PEMT, ANGPTL4, MYH14, SHROOM2, ATP10A, RGPD6, ZNF850, EFCAB13, AVIL, CCDC112, LY75, BDKRB2, NDRG1, RPL23A, C19orf33, POLR1HASP, POLR1F,
MESP1, AMER1, DUSP11, HMGN3, MYO5B, SLCO5A1, RAP1GAP2, TULP3, RP11-1223D19.5, ALKBH1, SSBP2, PTRHD1, RND1, JPT1, SOCS6, ABCC13, LCAT, STAB1, KRAS, RIPOR1, RAB32, RP11-45M22.4, RP11-729L2.2, IL15RA, RP11-10O17.1,
ZNF446, SCD5, ZFP69B, RP4-740C4.5, SLC16A9, ZRANB3, TUBA1C, TRMT61B, DPP9, FER1L4, SLF1, TCF7, INTS3, CH17-5A7.1, RPL7, PHF20, ARHGAP33, RBMS3, ZNF414, NCBP1, RIMKLA, RBM14, INTS6, FZD3, RFXANK,
HAVCR2, TRMT1, ZNF614, RASA1, TUBE1, SLA, ZNF678, BUD31, ZNF267, RP11-1415C14.3, AC008522.1, AL022067.1, ZNF334, CENPU, GLRX2, ARHGEF4, TMEM265, CYP3A5, ZNF569, ELMOD2, PTBP2, BTG2, DENND6A, LARP1B, SMIM11,
ZNF264, GTF2H2C_2, CDCA4, RP11-465B22.3, RAE1, SGMS2, STIMATE-MUSTN1, DBF4B, SMPDL3B, URM1, ISG20, CEP76, SERPINB9, RAB11FIP3, KIFAP3, ZDHHC18, FAM156B, SWT1, L3MBTL1, RP11-574K11.31, PKDCC, DEPP1, CBLL1, VPS37A, MOCOS,
FLAD1, CCDC126, ST7, DDX19A, ZNF774, HMGB1P5, PRKCI, KLF2, RBMX2, GPR137B, STAU2, GATC, SCLT1, IL17RE, TRIM62, ZNF324B, RP11-295P9.13, CYTL1, CCDC13, PLEKHN1, NOL12, ADM, SLAIN1, CARD14, CRELD2,
ZNF471, EVL, CLDN9, PALM2AKAP2, VEZT, G2E3, AKR7A2, RPS9P1, SAXO6, NRBP2, ARID5A, PXYLP1, ITPKC, ZNF254, SEC61A2, CCDC18, TAMALIN, CH17-431G21.1, AUTS2, DENND3, WRN, AGTRAP, AP2B1, LMCD1, CILP,
PPDPF, RIN1, FNIP2, PGGT1B, TMEM170A, CBR3, RASD1, RANBP10, ZNF627, GALNT7, SULT1A3, DUSP15, CCDC146, DIPK2A, SULT1B1, UBQLN2, PYGL, CSNK1G3, APOM, AGFG1, CCDC120, IL15, GAL3ST4, FBXL8, RASSF10,
PLA2G4B, CCDC138, PSMC1P1, TRIM45, RBAK, ZNF827, AC243734.1, TBC1D3B, NDUFAF6, CDK3, ZNF221, BMAL2, AC084219.2, GNL3, ROR1, LPAR6, CLEC2L, AC006449.1, UBN2, EXOSC3, VAPA, DACT3, GSKIP, ZNF510, NIBAN1

Down-regulated or lower (250):
ABHD16B, AC005943.2, AC027682.1, ACAT2, ACOT4, ADIPOR2, AGFG2, AKR1B1, AKR1C1, AL109923.1, ALG11, ANKRD18A, ANO7, ARG2, ARHGAP35, ARL6, ATG2B, ATP6V1A, ATP7A, B4GALNT3, B9D1, BBS12, BEST1, BIVM-ERCC5, BUB1B-PAK6,
C15orf40, C19orf25, C22orf39, C5orf63, C6orf136, CABIN1, CACNA1D, CARD6, CCDC107, CCDC136, CDC42EP4, CDK19, CEP19, CHCHD4, CHD6, CHURC1-FNTB, CMKLR1, CNP, COQ8A, CPEB3, CREM, CTAGE4, CTD-2369P2.10, CUBN, CUTC,
DERL2, DHX30, DHX38, DIDO1, DNAJC13, DNAJC25, DNHD1, DOHH, DOP1A, DPY30, DYNLRB1, DYNLT2B, E2F1, EDEM2, EEF1A1P12, EEF1A1P19, EEF1A1P22, EEF1A1P9, EID2, EIF1AXP1, EIF3CL, ELAC1, ERCC4, EXOSC7, FAM187A,
FAM89A, FBXO45, FBXO5, FBXO9, FOCAD, FRAT2, FRYL, GNRHR2P1, GPATCH8, GTF2IP1, GTF3C6, H1-10, H2AC6, H2BC15, H2BC5, HAGH, HAUS1, HINT1, HS1BP3, IDH3G, INO80D, ITGA10, JADE2, KAT6A, KATNAL2,
KCTD18, KEAP1, KLHDC1, LINC00933, LOC102724560, LRFN4, LRRC61, LSS, MEA1, METRNL, METTL25B, MRPS24, MRPS34, MRPS6, MSTO2P, MTA3, MTCO1P12, MTRFR, MTRNR2L4, MYO18A, NDUFA8, NDUFC2-KCTD14, NFYB, NPM2, NTAN1,
NUDT13, OAT, PAX6, PCDH19, PCDHA3, PCNX4, PDP2, PFKFB2, PHAX, PHOSPHO1, PI4K2A, PLEKHA3, PMS2P7, PMVK, POLN, POLR2C, POLR3K, POU2F1, PPP1R3C, PPP2R3B, PRELID2, PRPSAP2, PRR19, PRR3, PRSS35,
PSMG3, PTCD2, PTS, PTTG1, PYCR2, RAB17, RAB29, RBM45, RETREG3, RFESD, RGPD5, RILPL2, RLN2, RP11-108O10.8, RP11-124L9.2, RP11-15H20.8, RP11-15K19.2, RP11-204M4.2, RP11-274B21.1, RP11-452D2.2, RP11-49K24.6, RP11-529K1.3, RP11-574F21.3, RP3-382I10.7, RPAIN,
RPL13AP5, RPL17-C18orf32, RPL23AP42, RPL41P2, RPS10-NUDT3, RPS18P9, RPS28P7, RPS3AP6, RRP36, SCIN, SDF2, SEMA4D, SFRP2, SGPP1, SLC33A2, SLC35B2, SLC4A2, SLC71A3P, SLCO4A1, SNAPC5, SNRNP35, SNTB2, SOD2, SP4, SPRING1,
SPRTN, SREBF2, ST6GALNAC6, SUPT6H, SYK, SYS1, SYT7, TADA2B, TBC1D15, TCF20, TEX2, THRA, TLCD5, TMEM18, TMEM238, TMEM250, TMEM97, TPP2, TRIP12, TRMT61A, TRPV1, TRUB2, TTK, TXNL4A, TXNRD2,
UBE2Q1, UBR2, UMPS, UQCC2, UQCRFS1P1, VHL, VXN, WDR19, WDR83, XXBAC-BPG181B23.6, ZBTB12, ZFP41, ZFR, ZNF184, ZNF20, ZNF236, ZNF396, ZNF425, ZNF552, ZNF558, ZNF7, ZNF747, ZNF775, ZNF846, ZSCAN16
